CRCGN015_MCF10A.WT.HP_24H:I20
Homo sapiens, Harmonizome dataset Carcinogenome Chemical Perturbation Carcinogenicity Signatures

thiotepa 32.96 um perturbation at 24 h in MCF10A.WT.HP (Carcinogenome)

Set type: small molecule perturbation
Association: gene-small molecule perturbation associations by differential expression of gene following small molecule perturbation
Measurement: gene expression by L1000 assay

Increased expression (19):
SPAG4, AMDHD2, GPER1, CRELD2, EVL, ACAA1, CDK19, SESN1, MMAB, SCT, CDHR2, FBXO40, RORB, ECEL1, ADGRF1, MNMIP1, AKAP4, SOX30, OPRK1

Decreased expression (14):
TIMP1 KIF14 THAP11 DCK DNAJA3 ANXA2 HEATR1 GDF15 CDC25B XPNPEP1 PFN1 TRAP1 DIP2A TENT2
